Set: Auranofin-33 mg/kg in CMC-Rat-Kidney-3d
Species: Rattus norvegicus
Database: Enrichr library DrugMatrix
Set type: genes differentially expressed in rat or human cells and tissues after a compound
Resource: https://ntp.niehs.nih.gov/drugmatrix/

Up-regulated or higher (290):
Abcb6, Abcc4, Acaa1b, Acaa2, Acadm, Acat1, Acox1, Acyp1, Adh1c, Adi1, Agtrap, Agxt2, Aifm1, Ak3, Akr1b1, Akr1b15, Akr7a3, Alas1, Aldh3a2, Amfr, Ankrd13c, Anp32e, Anpep, Arhgap18, Atp5mc2,
Atp6ap2, Atp6v0e2, B3GNT1, Bcap31, Bckdk, Bpnt1, Bri3, Bzw1, C17h6orf62-ps1, C1qbp, Cbs, Cept1, Ces1e, Chd1l, Chdh, Chmp5, Chpt1, Churc1, Ciapin1, Cldn3, Cldn7, Clta, Cltc, Cmbl, Cmpk1,
Cnn3, Cops2, Cp, Cpeb4, Cpq, Cpt1a, Crat, Crem, Cryab, Crym, Csad, Csde1, Ctsd, Ctsh, Ctsl, Cubn, Cyb5a, Cycs, Cyp2e1, Cyp4a8, Dab2ip, Dcn, Decr1, Dgat2, Dhtkd1,
Dio1, Dpp4, Dstn, Dync1i2, Dynll2, Eci3, Ednrb, Eif2s2, Emc2, Emc3, Ephx1, Eps8, Esd, Etf1, Etfb, Etnk1, Faap24, Fh, Fkbp5, Fmo1, Fmo3, Fxyd2, G6pd, Gal, Galm,
Galnt11, Gclm, Gdf15, Gdi2, Gfm1, Gk, Gldc, Glod5, Glul, Glyatl2, Gpx2, Gsr, Gss, Gstm1, Gsta3, Gstp1, Gstt1, Gstt3, Gtf2h5, Hadh, Herpud1, Hibadh, Hmox1, Hnrnpk, Hrg, Hsbp1,
Hspa4, Ibsp, Igfbp3, Irak1, Isyna1, Kcna2, Kifap3, Klf15, Klf9, Pnp, Kmo, Krt7, L3hypdh, Lactb2, Larp4b, Ldhb, Lgals3, Lmbrd1, LOC103690178, LOC120101643, LOC120102456, LOC302085, LOC690109, Lrp2, Lrpap1,
Macrod1, Mcrip2, Mdh1, Me1, Mgp, Mgst1, Micos10, Minpp1, Mmp11, Mrps7, Mtarc2, Nat8f3, Ndel1, Ndrg1, Ndufaf8, Ndufv2, Nedd4l, Nifk, Nipsnap1, Nme2, Nop10, Nop53, Nqo1, Nupr1, P4hb,
Pacsin2, Pbld1, Pck1, Pdia3, Pdk2, Pecr, Pfdn1, Pgam1, Pgrmc1, Pip4p2, Pklr, Plpbp, Plpp3, Pnpla2, Popdc2, Ppcs, Ppp2cb, Prdx1, Prkar2a, Psmd2, Ptcd3, Ptgr1, Pxmp2, Pxmp4, Pyroxd2,
Rab11fip5, Rab17, Rab29, Rab5if, Rad23b, Rapgef5, Rbp1, Rdh16, Retsat, Rfk, RGD1561181, RGD1564906, Rheb, Rida, Rnf181, Rnf19a, Rpl29, Rpl32, Rps17, Rps20, Rps3a, Rps8, Rpsa, S100a4, Scnm1,
Sdcbp, Sdhd, Selenbp1, Selenof, Selenop, Slc15a1, Slc17a5, Slc22a12, Slc22a18, Slc25a10, Slc30a9, Slc35b4, Slc38a3, Slc40a1, Slc48a1, Smad5, Snrnp27, Snx3, Sod2, Xdh, Sostdc1, Spp1, Spsb1, Sptbn1, Srsf5,
Srxn1, Stmp1, Sult1c2a, Swi5, Tacstd2, Tfrc, Thnsl2, Timm17a, Timm8a1, Tmed9, Tmem150a, Tmem167b, Tmem205, Tmem252, Tmlhe, Tnfrsf12a, Tnfsf13, Trak1, Tsc22d3, Tst, Txn1, Ube2g1, Ugdh, Ugp2, UGT1A6,
Ugt2b15, Ugt2b7, Upb1, Uqcrh, Uso1, Usp14, Usp2, Vdr, Wbp1l, Wdr83os, Wsb2, Zc3h15-ps3, Zfand6, Zwint

Down-regulated or lower (310):
Aadat, Abhd17c, Acadvl, Acly, Acy1, Aif1, Ak2, Akr1a1, Alas2, Aldh6a1, Anapc4, Ankrd10, Anxa1, Apcs, Arf4, Arid2, Aspa, Atf3, Atp1b1, Atp2b1, Atp5f1a, Atp5f1d, Atp5mc1, Atp5mc3, Atp5pb,
Atp5po, Atp6v1c1, Banf1, Bcas2, Bckdhb, Bend5, Bkgd, Bsg, Btf3, Btg2, C5h1orf210, Ca2, Ca3, Calb1, Calm2, Calml4, Cbx6, Ccl6, Ccni, Cd74, Cdc50a, Cdh1, Cdipt, Cdo1, Cela1,
Cggbp1, Cisd1, Cln6, Clp1, Cltrn, Cndp1, Coa5, Col4a1, Col4a5, Col6a3, Comt, Cotl1, Cox14, Cox5a, Cox7a2l, Cox7b, Crb3, Cryz, Cstb, Ctdsp1, Cx3cl1, Cxcl12, Cxxc5, Dcxr, Defb1,
Degs1, Dgkg, Dmac1, Dnajc9, Dram2, Dus1l, Dusp2, Dusp7, Dynll1, Echdc2, Eef1b2, Egf, Ehd1, Eif4g2, Enpep, Epcam, Ephx2, Exosc4, Exosc5, Ezr, Fam76a, Fbln5, Fbxo9, Fgf9, Flna,
Fn3k, Folr1, Fos, G0s2, G3bp2, Gadd45a, Gamt, Gatm, Gclc, Gda, Glb1, Gle1, Glmp, Gnb1, Gpx3, Grhpr, Gsta2, H1f0, Haao, Hadhb, Hao2, Hbs1l, Hdac1, Hexa, Hmga2,
Hmgb2, Hmgn1, Hnmt, Hnrnpm, Hsd11b2, Hspa5, Hspa8, Iah1, Id3, Igfbp5, Ilk, Ing4, Inmt, Itm2c, Itpa, Khk, Kiaa1191, Kifc1, Klhdc8a, Klk1b3, Kmt2b, Lamp1, Ldha, Lgals3bp, LOC100910973,
LOC685548, Lyplal1, Lyz2, Maf, Manba, Map4k3, Marcks, Mat2b, Mdh2, Mecom, Mif, Mogs, Mpc1, Mpnd, Mrpl15, Mrpl16, Mrps23, Mrps25, Msrb1, Myadm, Myh9, Nap1l4, Ncbp1, Ncln, Ndufa3,
Ndufa5, Ndufb10, Ndufb11, Ndufb5, Ndufb8, Nedd4, Nid2, Nlgn2, Nnt, Npm1, Nr1h4, Nr2f2, Nrep, Nsa2, Nsmaf, Nubp1, Nudt4, Odc1, Oplah, Otud4, Pabir1, Pcolce, Pdcd6ip, Pex5, Pfdn5,
Phb2, Pitpnb, Pkig, Plau, Plcg1, Pnrc1, Pnrc2, Pofut2, Ppp1ca, Ppp1r1a, Prc1, Prkd3, Prodh2, Prp2, Prph, Prr14l, Psat1, Psma4, Psmb3, Psph, PTHR1, Pts, Pttg1ip, Rab11a, Rack1,
Rap1gap, Rbm10, Rbpms2, Rnaset2, Rpl10, Rpl12, Rpl39, Rpl6, Rps10, Rps15, Rps19, Rps6, Sae1, Samm50, Scoc, Sdhb, Sephs1, Sephs2, Septin4, Serbp1, Serf2, Sert1, Sf3b2, Sft2d1, Sh3tc2,
Slc16a1, Slc22a1, Slc22a2, Slc25a30, Slc27a2, Slc3a1, Slc7a12, Slc7a9, Slco1a1, Smpd1, Snn, Snw1, Sod1, Sparc, Spcs3, Spp2, Stmn1, Sub1, Sumo3, Tacr1, Tagln, Tagln2, Taldo1, Tbca, Tceal9,
Tff3, Tgm2, Tgoln2, Tmed10, Tmem176a, Tmem223, Tmem256, Tmem50a, Tmem50b, Tmpo, Tnc, Tpcn1, Trap1, Trim35, Trir, Tsc22d1, Tsku, Tspan3, Tuba1b, Tubb5, Tyrobp, Ubqln4, Umod, Use1, Vegfa,
Wapl, Wbp2, Wdr13, Wdr36, Wls, Ybx3, Zfp219, Zfp36, Zfp36l1, Zfp36l2
